SOX3
Homo sapiens, Harmonizome dataset CM4AI KOLF21J CRISPRi Gene Perturbation Atlas

SRY (sex determining region Y)-box 3. This gene encodes a member of the SOX (SRY-related HMG-box) family of transcription factors involved in the regulation of embryonic development and in the determination of the cell fate. The encoded protein may act as a transcriptional regulator after forming a protein complex with other proteins. Mutations in this gene have been associated with X-linked mental retardation with growth hormone deficiency. [provided by RefSeq, Jul 2008] (NCBI Entrez Gene Database, 6658)

Set type: gene perturbation
Association: gene-gene perturbation associations by differential expression of gene A following perturbation of gene B
Measurement: gene expression by RNA-seq

Increased expression (252):
COL20A1, SH2D6, PAX5, GABRA6, KCNMB1, GIMAP4, SLC23A3, TRIM73, UNC45B, CXCL2, SFTPB, B3GALT2, AZGP1, MYBPC3, AGTR1, AKR7L, DUXB, OR52A5, SPINK6, CYP2E1, TRIM10, OR2A42, PKP1, PNMA5, CCNB3,
C9orf152, SPNS2, OR6J1, KRTAP5-7, SGCG, BTBD16, BTBD19, SPDEF, RASGRF1, RHOJ, CD22, MMRN1, DNAH8, STEAP4, CFAP54, SREBF2, UMODL1, SYCE3, KIF2B, SPINK13, VSX1, TRPC5OS, LGALS9, SP5, LOC105378220,
THEMIS, AHSG, SPEGNB, UNC93A, YIPF7, MGAM, SPI1, HTRA4, FMO2, CEACAM8, SLC2A7, ACSL5, PIRT, BDKRB2, RAG1, SPATS1, LITAFD, LY6S-AS1, H4C15, RSKR, H2AC19, LHFPL7, TEX55, CFAP206, GUCY1A1,
TMEM275, RAB6D, DYNLRB2, ASIC3, WNT11, ERVFRD-1, LTBP2, CFAP99, PCDHB11, RHOXF2, CCIN, FPR3, USH1G, HNF4A, TMEM212, DAO, TLR6, FGFBP1, TIMD4, ALG10B, RGS21, TSPO2, TACR2, NR0B1, FAM186A,
PRR18, MIP, MYH13, HRH1, APOB, KLHL41, WFDC6, HPX, LAIR1, SERINC4, SPINK9, CD5L, APOC4, OR52K1, CD28, VNN2, ADORA3, PCDHGB2, CCL24, GLOD5, EXTL1, CEBPE, POF1B, HSD17B13, ADGRA1,
THTPA, IL19, PCDH12, CRHBP, OTOP2, CYP2D6, CLEC1A, SERPINB5, MEPE, WNT2, ZNF831, BTG4, NT5DC4, TH, TG, KLK11, KIAA1210, ZFP92, TEX12, SIRPG, SAMD9, SAMD7, PTPN20, PTPN22, PHACTR3,
MSANTD1, FGF16, TOPAZ1, RUFY4, OR10G4, TMIGD2, RHAG, NUTM2A, ABCA13, BIN2, TBC1D21, C9orf57, CD80, APOL1, APOL6, DDX4, CLEC7A, KCTD4, MLC1, FUT3, SPRN, TGM6, ZMYND15, TTC36, AMER2,
GALNT15, FIGNL1, CD164L2, HLA-DMB, SNAPC2, FBLN7, FHAD1, AMMECR1L, CCDC81, C18orf32, PFDN5, RGPD6, PROKR1, BCAM, TNFSF9, SSC5D, KIAA1549, PARP12, LRRC26, ZNF146, STMN3, SLC7A9, WFDC1, SYCP2, TMTC1,
CCNK, TMEM79, CYP4X1, CDK7, REX1BD, TMEM222, EHD3, REXO4, CEP162, TCEAL5, MAT2A, ZNF267, EXTL3, OPTN, DNMT1, ANKRD50, MMP21, SPAG1, DLK1, LRRC38, SAPCD1, SLA2, GOLGA6L10, UNC13C, GALNT9,
TLR3, ZNF750, SP100, TMEM47, FCF1, GPBP1L1, UBB, HACL2, UGT8, PLEKHH1, SLC30A7, ZNF3, CNIH3, RRM2B, CYP2R1, HAUS6, ASAP1, FBXO17, FMO4, UFD1, FIZ1, SDR42E1, KHDRBS3, GON7, WNT5A,
SAXO2, COPS2

Decreased expression (97):
- LIMS2 (LIM zinc finger domain containing 2)
- SPTLC3 (serine palmitoyltransferase long chain base subunit 3)
- GP1BA (glycoprotein Ib platelet subunit alpha)
- GPRIN3 (GPRIN family member 3)
- NQO2 (N-ribosyldihydronicotinamide:quinone dehydrogenase 2)
- ZFPM1 (zinc finger protein, FOG family member 1)
- AKR1C1 (aldo-keto reductase family 1 member C1)
- IL17RC (interleukin 17 receptor C)
- INKA1 (inka box actin regulator 1)
- H4C11 (H4 clustered histone 11)
- CLCN1 (chloride voltage-gated channel 1)
- RNASE1 (ribonuclease A family member 1, pancreatic)
- TMEM184A (transmembrane protein 184A)
- MNX1 (motor neuron and pancreas homeobox 1)
- ATP5MGL (ATP synthase membrane subunit g like)
- TMEM213 (transmembrane protein 213)
- ANGPTL7 (angiopoietin like 7)
- HTR4 (5-hydroxytryptamine receptor 4)
- CHAD (chondroadherin)
- GRIN2C (glutamate ionotropic receptor NMDA type subunit 2C)
- CFAP45 (cilia and flagella associated protein 45)
- PRDM6 (PR/SET domain 6)
- SLC45A2 (solute carrier family 45 member 2)
- KCNAB3 (potassium voltage-gated channel subfamily A regulatory beta subunit 3)
- CCDC17 (coiled-coil domain containing 17)
- SLC6A1 (solute carrier family 6 member 1)
- ALOX15 (arachidonate 15-lipoxygenase)
- ZEB2 (zinc finger E-box binding homeobox 2)
- SEMA3G (semaphorin 3G)
- CNTFR (ciliary neurotrophic factor receptor)
- TRPV3 (transient receptor potential cation channel subfamily V member 3)
- PLEK2 (pleckstrin 2)
- FAM240C (family with sequence similarity 240 member C)
- HCRT (hypocretin neuropeptide precursor)
- SLC25A34 (solute carrier family 25 member 34)
- IL21R (interleukin 21 receptor)
- CLIC2 (CLIC family member 2)
- INSM1 (INSM transcriptional repressor 1)
- NGB (neuroglobin)
- PHOSPHO1 (phosphoethanolamine/phosphocholine phosphatase 1)
- CREG2 (cellular repressor of E1A stimulated genes 2)
- CCNA1 (cyclin A1)
- PAGE4 (PAGE family member 4)
- FOSB (FosB proto-oncogene, AP-1 transcription factor subunit)
- UPK1B (uroplakin 1B)
- CDC20B (cell division cycle 20B)
- TAF8 (TATA-box binding protein associated factor 8)
- PTPRG (protein tyrosine phosphatase receptor type G)
- DNAH1 (dynein axonemal heavy chain 1)
- IRF7 (interferon regulatory factor 7)
- WNK2 (WNK lysine deficient protein kinase 2)
- H4C2 (H4 clustered histone 2)
- SLC26A8 (solute carrier family 26 member 8)
- LCP1 (lymphocyte cytosolic protein 1)
- BGLAP (bone gamma-carboxyglutamate protein)
- LOC122539214 (Zinc finger protein LOC122539214)
- LOC124902694 (uncharacterized LOC124902694)
- SLCO2A1 (solute carrier organic anion transporter family member 2A1)
- SCRN3 (secernin 3)
- XYLB (xylulokinase)
- IFT46 (intraflagellar transport 46)
- ZSWIM9 (zinc finger SWIM-type containing 9)
- GLRA1 (glycine receptor alpha 1)
- NTMT2 (N-terminal Xaa-Pro-Lys N-methyltransferase 2)
- HNRNPH2 (heterogeneous nuclear ribonucleoprotein H2)
- DNA2 (DNA replication helicase/nuclease 2)
- ZFHX4 (zinc finger homeobox 4)
- TSPAN14 (tetraspanin 14)
- ZC3H10 (zinc finger CCCH-type containing 10)
- ST14 (ST14 transmembrane serine protease matriptase)
- KLHDC7A (kelch domain containing 7A)
- PLAC8 (placenta associated 8)
- CACNA1I (calcium voltage-gated channel subunit alpha1 I)
- PCP4 (Purkinje cell protein 4)
- B4GALT7 (beta-1,4-galactosyltransferase 7)
- PLPPR1 (phospholipid phosphatase related 1)
- TADA1 (transcriptional adaptor 1)
- SAMD8 (sterile alpha motif domain containing 8)
- MAP3K9 (mitogen-activated protein kinase kinase kinase 9)
- SLC20A2 (solute carrier family 20 member 2)
- CATSPERQ (catsper channel auxiliary subunit theta)
- FSIP1 (fibrous sheath interacting protein 1)
- FEM1B (fem-1 homolog B)
- CLHC1 (clathrin heavy chain linker domain containing 1)
- SPN (sialophorin)
- ZNF891 (zinc finger protein 891)
- TMEM61 (transmembrane protein 61)
- MRAP (melanocortin 2 receptor accessory protein)
- INO80 (INO80 complex ATPase subunit)
- ITIH5 (inter-alpha-trypsin inhibitor heavy chain 5)
- CRYGD (crystallin gamma D)
- TESMIN (testis expressed metallothionein like protein)
- SLC27A4 (solute carrier family 27 member 4)
- EHBP1L1 (EH domain binding protein 1 like 1)
- ACTL6A (actin like 6A)
- ELK1 (ETS transcription factor ELK1)
- HSPA4L (heat shock protein family A (Hsp70) member 4 like)
